Organism: Homo sapiens
Source: Enrichr library LINCS L1000 Chem Pert Consensus Sigs
Set type: genes differentially expressed after treatment with a drug or compound
Resource: https://maayanlab.cloud/sigcom-lincs/#/Download

Up-regulated or higher (248):
ABCC10, ABCC5, ACKR3, ACTG2, ACTR2, ADAM9, ADIPOQ, ADIRF, AGO3, AKR1B1, ALDH3A2, AMIGO2, AMOTL2, ANXA3, AOC3, ARHGEF4, ARID5B, ARL6IP1, ARL6IP5, ASPM, ATP1A2, ATP7A, ATP8B1, BAMBI, BASP1,
BCAM, BIK, BMI1, BST2, BTAF1, BTG2, C2CD2, CAB39, CALR, CASP3, CCDC92, CCN3, CD81, CDC20, CDH3, CDKN1B, CEACAM6, CEP55, CERK, CHN1, CHST15, CNOT3, COG7, COL1A1, COL1A2,
COL4A5, COL4A6, COL5A2, CRK, CYP2J2, DACH1, DDX3X, DGKZ, DHCR24, DHRS2, DLX2, DMBT1, DOCK9, DUSP2, DYNLT1, E2F2, EFEMP1, EFNB2, ENAH, ERBB2, ETS2, EXT1, FAM107A, FASN, FBXW12,
FN1, FOSL2, FOXF2, FPR1, G6PD, GABRE, GDPD5, GFOD1, GNG10, GNG11, GPRC5A, GTPBP8, HACD3, HES1, HLF, HMGCS1, HNRNPH2, HOOK2, HOPX, HPSE, ID1, ID3, ID4, IDE, IDI1,
IER5, IFITM3, IL7R, INHBB, INPP5A, ITGB2, KCNJ2, KDM5A, KIF14, KIF1A, KLHL2, KLHL24, KLHL9, KRT17, KRT7, LBH, LEPR, LIMCH1, LIPE, LMO3, LOXL2, LPL, LSM5, LSS, LTA4H,
LXN, MAP4K4, MAP7, MBOAT7, MDFIC, MGAT2, MID1, MSMO1, MT1E, MYCL, MYL9, MYLK, NACC2, NAMPT, NDFIP1, NDUFB1, NEDD4, NKX2-1, NMT2, NPR3, NPTN, NPTX2, NR2F1, NSMF, OBSL1,
PABPC4, PALLD, PCP4, PDZD2, PEG10, PER1, PER3, PEX11A, PFKL, PGGHG, PHACTR2, PIEZO1, PIK3R1, PIP, PLAC8, PLD3, PLIN1, POR, PPA1, PPL, PPT1, PRDX1, PRKAR2B, PRMT1, PTER,
PUDP, PURA, PXDC1, RBL2, RBP4, RIN2, RIPK4, RNPEP, RPS27L, RUVBL2, S100A8, SCARB1, SCARB2, SCGB2A2, SCYL3, SFTPA2, SFTPB, SFTPC, SFTPD, SHTN1, SIDT2, SKI, SKP2, SLC1A3, SLIRP,
SLPI, SMAD7, SNRPD2, SNRPG, SORBS1, SORT1, SOX11, SPINK2, ST3GAL5, STK25, STK26, SVIL, SYNM, TAGLN, TARP, TBX3, TCF7L2, TEAD1, TFAM, TGFB1, THBS1, TIMM8B, TIMP3, TIPRL, TKT,
TLE2, TLR4, TMEM50B, TNFSF10, TNNT1, TNS3, TOX3, TSPAN12, TUBA4A, TUFT1, UBE2M, UBE2S, USP9X, UTP14A, WIF1, WSB1, YME1L1, ZBED5, ZCCHC14, ZNF160, ZNF432, ZSWIM8, ZWILCH

Down-regulated or lower (242):
ABCC4, ABHD2, ABHD6, ADAM28, ADAMTS1, AGTR1, AKR1B10, AKR1C3, ALDH1A2, ALDH1A3, ALOX5AP, ANK2, ANKRD6, ANO10, ANPEP, ANXA1, APOBEC3G, APOD, AQP3, ARHGEF2, ASNS, ASRGL1, ATF4, B4GALT5, BAD,
BCAT1, BGN, BMP6, BTG1, BTK, CA12, CA2, CALB1, CARMIL1, CASP2, CCDC86, CCL2, CD1B, CD1E, CD44, CD93, CD96, CDC42EP3, CDH16, CDH19, CDK19, CFH, CH25H, CHI3L1, CHRNA3,
CIAO3, CLDN10, CLEC11A, CLTA, COL14A1, COL15A1, COLEC11, COPS7A, COXFA4L2, CRABP2, CRIP1, CRYAB, CTSL, CUTA, CXCL14, CXCL5, CXCL6, CYB5R1, CYBA, CYP1B1, CYTL1, DAB2, DCLK1, DDIT3, DDIT4,
DEFB1, DHRS7, DIO1, DKK1, DOK5, DYNLRB1, ECI1, EDNRB, EIF5A, ENO2, EPCAM, ERP29, ETV5, ETV6, FABP7, FBXL7, FKBP14, FMO1, FMOD, FOS, FOXC1, FOXG1, FXYD2, FXYD3, GATM,
GDF15, GEM, GNE, GOLM1, GPM6B, GPNMB, GREB1, GRHPR, GRIA2, GULP1, GUSB, GYPC, HAPLN1, HEXA, HLA-DOB, HMOX1, HOMER2, HOXB7, IDO1, IER3, IFI44, IFI6, IFIT1, IFRD1, IGF1,
IGFBP4, IGHMBP2, INPP1, IPO13, ISG20, ITGA4, ITGA6, ITPRID2, KCNE4, KLHL21, KRT23, LAMB1, LAMP5, LHFPL2, MCUR1, MELK, METRN, MGLL, MIA, MMP3, MOXD1, MRPS30, MSX1, MYC, MYO10,
MYO1D, NDRG1, NDRG2, NPY1R, NR2F2, NRCAM, NTS, NUPR1, OAS2, ORC1, OXA1L, PAK1, PCK2, PCNA, PCSK1, PHGDH, PHLDA1, PHLDA2, PITPNC1, PLA1A, PLA2G2A, PLP1, POLR1D, PRAME, PSAT1,
PTGDS, PTPN2, RALGDS, RBP1, RCAN1, RDH11, RGS17, RGS4, RGS5, RPS4Y1, RRAGD, RWDD1, S100B, SALL1, SCRG1, SERINC5, SERPINA3, SERPINA5, SERPINE2, SFN, SFRP1, SH2B3, SH3YL1, SLC1A1, SLC2A5,
SLC35A3, SLC35D2, SLC3A1, SLC3A2, SLC5A6, SLC7A1, SMIM7, SMYD2, SNCA, SNX7, SOX9, SPRED2, SPRY4, SSBP2, STC1, STEAP1, STUB1, SULT1C2, TAPBP, TBC1D1, TCN1, TFF3, TFPI2, TIMM9, TIPARP,
TLK2, TNFRSF11B, TNFSF4, TPBG, TPD52L1, TPK1, TPP1, TRH, TUBB6, TXNL4B, TYMS, VAT1, VEGFA, VLDLR, WASF3, WWTR1, ZMAT3

Gene set: Dabigatran
